Cell-essential genes in Calu-3
Homo sapiens, BioGRID ORCS

A genome-wide CRISPR knockout screen was performed to identify context-essential genes within a cell line and core essential genes across five cell lines.

Cells: Calu-3 (Lung Adenocarcinoma Cell Line)
Setup: Timecourse, 15 Doublings
Phenotype: cell proliferation
Library: Toronto Knockout version 3 (TKOv3) (CRISPRn, knockout, Cas9)
Format: Pool, positive selection
Genes scored: 18052
Analysis: BAGEL
Hit criterion: Score.1 (Bayes Factor) > 5.0 AND Score.2 (FDR) < 0.05
Study: Chan K (2022), PMID 36597481

Hits (2092):
MIEN1, LRR1, LRRC3C, ZPBP2, MYC, EPOP, STARD3, RPS11, SSU72, CSF3, PSMG3, WEE1, PSMB7, BUB3, KANSL2, MRPS14, RBM25, GJD3, RPL12, EXOSC4, NDUFB10, DNAJC9, ERBB2, MED24, POLR3C,
IKZF3, RPP21, ORMDL3, TUBB, UQCRFS1, POLR2L, PPP1R1B, CCT2, MRPS34, NDUFA13, PSMD3, EIF3A, ELP5, RAPGEFL1, CCND1, DDX23, SF3B3, NAA38, NR1D1, PCBP1, TCAP, TRAPPC1, PPP1R12A, RPL36, GSDMA,
ALDOA, PSMA4, SETD2, INTS15, TPT1, VARS2, NEUROD2, MECOM, VARS1, MRPL57, ACTR2, CDK1, POLR3B, COX5A, PRPF38A, ELOB, RPL11, CCT6A, PTPA, PHB2, CASC3, RPLP0, QRSL1, RPL14, CHORDC1,
KANSL3, WDR82, TOP2A, DHX15, KTI12, CDC6, DNM1L, ACTR3, RPS5, CENPM, CDK12, RPL38, TTI2, GLRX5, TADA2A, ZNHIT2, HSPA9, YY1, RPL8, GPN1, TSR1, C3orf38, LSM2, PSMB4, WDR1,
SUGT1, HDAC3, PGAP3, PPP1R2, POLR1B, PRPF38B, STAC2, DOLK, KPNB1, SRP14, SMC4, PMVK, POLR3H, NDUFAF3, FTSJ3, SMU1, PES1, NUDT4, KRT25, IBA57, HSPA5, ALG2, SS18L2, OXA1L, GTF2A2,
POLG2, NDUFB7, UBE2M, WDR74, EIF3D, PPP1CB, TRAPPC9, PNMT, RAN, DDX51, POLR2G, SLC35B1, PRMT5, EXOSC7, AHR, CIAO2B, RRM1, TBCA, WDR77, PTPMT1, SYVN1, HNRNPK, FLII, PRPF8, GMPPB,
DHRS11, QARS1, EIF3G, NOC4L, PTP4A2, CHAF1A, EIF3F, DND1, MRPL34, ETF1, KRT26, RPL10A, RPS2, NLE1, SMG7, LSM7, INTS6, RPSA, PTAR1, MCM4, PPP4C, HNRNPU, RPL27A, CCT3, CCNH,
MRPS11, PLXDC1, TXNL4A, ALG1, LSG1, PSMA5, PDCD6IP, CCR7, HMGCS1, MOCS3, SNRPA1, CHRAC1, SBDS, COA6, DBF4, COQ2, ELL, FDXR, FARSA, GPN2, NAA20, CENATAC, TIGD5, BRF2, ACTB,
AIFM1, MRPL13, RPS3, SLC25A37, AFG2B, STRAP, SF3A3, POLR3F, DDX46, TIMM10, CYC1, ZNF207, POLR2D, RPS19BP1, PDAP1, CDIPT, POLR3K, KLF5, ATP6V0C, CDK9, NDUFA11, CFAP298, NUP85, PCGF2, DRAP1,
PARD6B, DRD5, CDCA8, PIP5K1A, C1QBP, PTPN23, CDH1, EIF4EBP1, COQ4, PSMA6, TPR, HOXA11, AK2, RAD51D, DUT, NUDT21, RABGGTB, HIGD2A, TIMM22, GARS1, INTS10, CIAO1, PSMA3, MGAT2, SUPT6H,
DLD, MED11, THRA, GSDMB, COX7C, PET117, MRPL44, SUPT16H, NFS1, NUDC, KANSL1, RPA2, SRSF1, KRT24, RARA, ENO1, SEM1, TSEN54, FASN, GPN3, VPS4B, INTS11, RPL18, TICRR, VHL,
IRF2, RANGAP1, RFC3, PSMC6, IPO13, WDR33, IGFBP4, NVL, LSS, ATP5F1B, NSMCE3, WAPL, MRPS16, BPTF, SNRNP200, GRPEL1, VPS29, COPS6, MST1, POLR1H, CIAO3, MRPL15, CRCP, PSMB2, TWNK,
ISG20L2, MAPK15, CTDNEP1, CHCHD1, RPS23, NCOR2, NSF, EIF4G1, ZBTB11, NCAPH, IMP3, MRPL41, YPEL5, MRPS23, EGFR, EEF1G, TEAD1, FEN1, WIPF2, CDC123, YBEY, L3MBTL2, PLK1, CENPW, CCNK,
KAT2A, HYPK, RPL18A, DDX52, ACO2, U2AF2, PCNA, COPA, SF3B4, NDUFC1, XPO1, ZNF217, SAE1, SOD2, ANKLE2, INTS9, MTOR, TACC3, RUVBL1, GUK1, CNOT9, HGS, CDK6, MARS2, LUC7L3,
THOC3, ESPL1, RPL7, GET1, GPS1, ATP5PO, CDC7, PRPF4, DHX9, CPSF1, SCAP, NR2F2, PRPF40A, DDX55, CUL2, TADA1, ATP2A2, SPOUT1, BAK1, CYFIP1, NDUFAF1, RAD51, TEN1, POLR2H, RCOR1,
MAD2L2, FAM131A, SQLE, SNRNP27, NAIP, POLRMT, CENPC, EIF2B1, COPB2, NDUFS2, POLR2C, MFN2, NOP58, MAF1, ZNF574, CDK4, TM2D2, SDE2, RIC1, ELP6, ARNT, TEFM, RPL3, DOT1L, ILF2,
TMED2, WDR18, SMC3, GATC, RPL10, DYNC1I2, SMNDC1, EWSR1, GINS2, HSD17B7, DUSP26, RARS2, SYS1, THAP1, RTF1, TRAPPC11, SARS1, NEDD1, RCL1, FXN, VPS13D, ATP6V1B2, BUB1B, POLE3, CACNB1,
SSRP1, INTS8, HMGCR, RPF1, LARS2, RPL23, SF1, SDHB, THOC2, KPNA2, HAUS3, PSMD12, RUVBL2, TRIB1, EIF3E, VPS16, RPL13, OPA1, NOP56, EIF2S1, SAMD4B, MRPL45, FAU, GLE1, TUBG1,
RPA1, NUP50, TEKT4, CENPP, ACTL6A, SYMPK, GRB7, CCNL1, CHERP, MCM2, BLTP2, RALGAPB, CINP, POP5, WDR43, NDUFAF8, MED30, ARHGAP39, ACTR10, MAFA, CDCA5, NRBP2, PLEKHG2, NDUFA2, DHX33,
KRT222, TRRAP, EIF3B, POP7, GGNBP2, MED14, CDC5L, PPP1R8, RHPN1, PIP4K2B, PCID2, EXOSC3, GNL3, DBR1, CDC37, WWTR1, MRPL11, PIGS, AAMP, SYNCRIP, C9orf78, OGT, TEDC1, COX11, LAS1L,
RMP64, HEXIM1, SRP19, PHAX, TONSL, AURKAIP1, PGD, USP10, TCP1, MTFMT, CLIC1, ANAPC2, CRNKL1, NAA10, SCRIB, MRPS26, PRR15L, NXF1, RCC2, HIRA, NACA, TIMMDC1, FBL, PSMD4, RRS1,
CFL1, SF3B1, PSMC3, NUP133, KEAP1, ANAPC4, ESPN, ATP5F1A, CCNA2, EIF3J, CUL3, ARF6, PLEC, NADK, TINF2, NDUFB11, SOX9, USE1, NUP160, SAMM50, CCT8, NOL9, THOC7, WIPI2, TIMM50,
EIF2B3, PUF60, HSPA8, UBR4, MROH6, TIPRL, PARS2, MZT1, SLC52A2, LAGE3, SCD, ATP6V1G1, EIF2B5, RPS9, AP2S1, RRAGC, NELFCD, TFAM, CLNS1A, PEX12, SLC25A48, TSC22D2, JMJD6, UBA52, NPC1L1,
MRPL24, LIAS, RPS19, WDR5, UBE2H, IPO7, DCTN2, SF3A2, MGA, USH1G, NUP98, TMED10, MRPL38, RRM2, CPSF3, EIF5B, RICTOR, TBCC, MPHOSPH8, RBBP6, NDUFAB1, DNAJA1, MRPS18B, HSD17B4, NUDCD3,
BRF1, ERH, SNRPB, PSMC3IP, MRPL37, TMEM52, RPA3, POLD3, DDX5, NUP88, THOC1, LAMTOR5, DYNC1H1, RAD51C, UQCRC2, MRPS31, BCS1L, SLC22A31, IARS1, CS, GLTP, NOP16, GRK2, CSNK2B, EED,
RPL28, MAK16, COA3, AATF, PDPK1, VPS37B, POLR2I, DLGAP4, RPS15A, RACK1, RBM39, CDK11A, TAF12, NHP2, PSMB1, ELP4, URB1, ANAPC11, TMX1, POLA2, DPF2, CDK7, DHX35, PARL, PPP1R16A,
ZNRF2, TIMELESS, SIRT7, HINFP, CTC1, SRSF3, MRPS24, FOSL1, ATP6V1A, SAP18, MTREX, RPN1, HES1, IL12A, NAA50, TRMT6, KCNK16, PRPF3, CARS2, SETD1A, MED25, COPS5, YARS1, KRT12, MFAP1,
PSMB3, NDUFB6, GNB4, DKC1, IQGAP3, METTL17, ACACA, WBP11, TBCB, NCBP2, KPNA4, TUBE1, METTL23, FBXL6, PDRG1, C17orf58, TIMM44, VPS28, SFR1, RPL30, RIOK1, TARDBP, PIGH, UBE3D, PPP6C,
TTC1, MRPL53, NOL11, CENPN, OSBP, MIOS, NOP2, MCAT, NRG1, RING1, PREB, COPB1, NDUFAF6, MTRF1L, UBA5, HARS2, LONP1, MED18, ACBD4, ACTL10, TNPO1, UNCX, MRPS7, MIPEP, NFU1,
TUBGCP4, RAD17, NELFA, VPS25, RHOD, PNPT1, NARS1, NCKAP1, RTEL1, HNF1B, RPL31, UQCC2, B3GALT4, DDX3X, RPP40, DHPS, TKT, TRAPPC4, AASDHPPT, POLR3A, UROD, YRDC, GNAS, CAVIN1, PARP10,
MRPL33, MVK, SEC61A1, KRR1, DR1, SNRPD2, HYOU1, TUFM, CFAP20, UTP4, NUDT1, FDX1, THEM6, PEX10, AURKB, SF3B5, RPL35, COX5B, NOB1, ACTRT3, NPEPPS, VPS4A, PRCC, EZR, EXOSC8,
CHEK1, MUC20, KMT2A, PDCD11, TRAIP, MARK2, NIP7, MRPL51, MRPL42, LRRIQ4, CYRIB, RPP14, DDX56, NR2C2AP, ERCC2, EIF6, SKA3, NUP62, ANKRD49, CEBPZ, NUF2, GINS3, UPK3BL1, PRELID1, POLR2F,
YEATS4, DDOST, PSMA7, SCO2, LTO1, SLCO4A1, STUB1, FOXH1, RRP1, HNRNPL, FZD5, RAB10, ATP5F1D, PWP2, BRD4, CCT5, SNRNP70, ECT2, GRB2, ZNF830, FCGR1A, INTS2, NUP43, CACTIN, NAPA,
SP2, POLE, SMARCA5, COX19, NAA25, PRMT1, CENPO, HSPA14, BANF1, C19orf53, MAX, GMNN, NUS1, RNGTT, AFG3L2, GCN1, INTS1, OIP5, REV3L, CLTC, NUP205, TDP2, IWS1, KIF18B, DHX8,
TMEM230, RBM17, RNASEH2A, RPAP1, PSMD14, MCM3AP, PSMB5, POLE4, TYW2, TRMT112, RNMT, NDUFS3, PUM1, LSM5, MRPL14, RPS13, EEF2, FARS2, HUS1, MAP6D1, MRPL40, UTP3, MRPS12, GPT, ATP6V1D,
IMP4, ZNF703, POLR1C, NKAPD1, PALB2, CELF1, SMC2, TPRG1L, MRM2, KIF18A, ANKRD17, NME6, DCAF13, NFE2L3, POLD2, MECR, DDX11, DDX54, DNAAF10, ACP7, HSP90AB1, ECD, MYL6, PPP1R15B, LRRC73,
UBA1, MICOS13, PAFAH1B2, NAPRT, AFG2A, POLR1G, UTP20, TRA2A, HAPSTR1, GDAP1L1, EEF1A1, SAP30BP, CSNK1A1, ELAC2, CDK2, FTO, VPS35, RAD21, MTG2, NCBP1, TUBGCP5, NOL6, NOSIP, GAK, NAA15,
RMP24, TBX21, EIF2S3, COG1, ARL5C, NDUFB4, SETDB1, PELP1, CTU2, MYCBP, NDUFAF5, POLE2, FDX2, TMX2, WDR83, INCENP, STIP1, RACGAP1, PLPP5, KIF22, COX17, BUD23, PTK6, HEATR3, H3C1,
MRPL12, WDR75, KDM5C, GNL1, ALDH5A1, SHARPIN, DAGLB, DMAP1, LRATD2, HCRT, MEAF6, BAG6, TATDN1, MED12, RPL13A, ARL14, TEAD3, ARHGAP29, RPRD1B, PIK3CA, EXOSC6, MRPL39, VCAN, MBP, POLR1E,
ATP6V0B, TFRC, DAD1, CDC23, UBA2, PTRH2, NOP9, FMC1-LUC7L2, TAF7, DLST, MTPAP, VPS18, CKAP5, DIS3, SLC38A12, NDUFA6, APOLD1, DDX6, EIF1AX, SLURP1, PSMC5, COPS8, NUP155, OXSM, ACOX1,
RPS25, SPIRE2, PET100, RTN3, RPE, DDB1, ZZZ3, CISD3, DCTN5, MRM1, COA7, SMARCE1, KIN, WDR70, POLM, TMEM184A, DMAC1, PKMYT1, MRPL47, TPX2, TOP3A, DARS2, MSTO1, UBR2, PEBP1,
MRPL21, HIGD1B, UBE2I, EIF1, CPOX, TMEM258, RAD1, CNOT3, UBA3, KLF16, NEMF, TM7SF2, DTL, C6orf47, PPWD1, GTPBP8, PGK1, CFAP410, MED17, MRPL22, WNK1, YARS2, PPA1, AVL9, ABCF1,
RNF122, ROMO1, SF3B2, PFN1, SRCIN1, ISCU, MYO19, NSD1, PITPNB, TUBD1, IDI1, HEATR1, RFC2, OXCT2, GPR151, RPL19, GINS1, BUD31, SNRPE, KRT10, SNAP23, RPL34, SNRNP40, ORC6, NAE1,
GTF3C5, COPE, COX15, ZFTRAF1, RNF5, IPO11, CDC73, EIF5, GRSF1, SLBP, HSD17B10, DNAJC17, MCMBP, SNX8, ANXA2, KAT7, PAF1, ERGIC3, MVD, TSFM, MCM5, DDX24, KRT23, SLITRK3, GLI4,
KRT20, NAA30, PSMD7, HAUS8, GEMIN8, PSMG1, ATP5ME, MIS18BP1, PPP1R11, SLU7, NOM1, NDUFV2, SNX15, PTK2, SOD1, NDC1, BAG4, SCYL1, POLR1D, PSMD2, PDLIM7, KARS1, NGDN, EGR1, DDX59,
KIFBP, TMEM167A, SNW1, TARS2, METTL16, PSMC1, MAPK8IP1, NECAB3, GMPS, RARS1, TNS4, CNTD1, C8orf33, ATMIN, PMPCA, STARD7, TIMM29, TMEM242, EFL1, ARMC7, PSMD11, PDXDC1, MLLT6, FBXW11, RNASEH2C,
BOP1, ZSWIM8, CHAF1B, PI4KA, CWC22, SLC33A2, MAPK14, RAE1, SOS1, FARSB, PTCD3, LINC03042, VMP1, EIF4A3, TMEM70, PRELID3B, MMP17, APEX1, PEX1, SLC22A4, DHX37, JUN, UBQLN4, JUNB, FHL2,
PMPCB, WFDC12, ARHGAP18, RNF113A, HOXB4, RPUSD4, COMMD2, TXN2, SRSF6, EXOSC5, NR2F6, CMPK1, ZXDC, MGAT1, GTF2B, CPSF4, ADSL, GPKOW, TFB2M, C1orf56, CAPRIN1, NOA1, PPP1CA, SLC25A19, ELP1,
NOP14, NHLRC2, SLC25A28, RPL4, GPIHBP1, RTCB, WDR87, AMBRA1, SKIC8, PSMA2, ABCE1, WDR12, PLK4, EIF2B2, DPM1, IST1, ADAM11, DNM2, SUPV3L1, DPAGT1, NAGS, LRRC71, ATAD2, KAT8, CDCA3,
LSM10, NEDD8, CTCF, CHCHD4, POLH, NDUFAF4, ACTR1B, UTP23, MED9, EXOSC2, SART1, LMO4, ATP5PD, PMEPA1, EPPK1, RAD51B, C19orf25, SYPL2, MOS, TOMM22, RNF168, FBXL20, MCM7, TOMM40, NIT1,
ATL3, COX10, TUBGCP3, CCNC, FCHO2, RAP2B, ERCC3, GID8, LIPH, NUDT8, GATAD2A, C22orf23, PDSS2, NKAP, CTNNA1, ZCCHC9, DDX41, HAPLN2, NONO, DNA2, RPP30, USP7, GTF2F2, SKOR1, ELOF1,
RBBP4, TUT1, TRMT61A, GLT8D1, RNF44, CFDP1, ARGLU1, DDX39B, PFDN1, NAA35, LIPT2, SFSWAP, TANGO6, SBNO1, SP8, XRN2, RBM22, ACTR1A, MRPS6, LEMD2, SNAPC3, PRMT2IP, ARF1, RPS3A, PRPF31,
CIT, NCAPD2, MEN1, FAM171A2, TRAPPC3, ASPHD2, FOXD1, SART3, SLC39A4, DCLRE1B, INO80D, WDR24, SENP2, LIN52, PSMD6, USP8, GTSE1, NOL12, CDC27, RPS18, SPATA20, C6orf136, USP42, TAF13, MRPL3,
PGS1, RBFA, CYP11B1, SKA2, PRKCZ, HOXC5, RPS27, ANHX, EMC7, ZFP36, SCAND1, PAXBP1, MASTL, C17orf78, BCCIP, DCP2, EIF2B4, ALYREF, ATP5PB, KIAA2013, KRT19, DGAT1, ULK1, PDE2A, RTF2,
CCDC86, PFDN2, MAML1, TADA2B, ACTR5, TPI1, NOCT, EPHB3, ASPM, RDH10, RFC4, NAT10, LETM1, POLR2E, CDC16, ADIRF, MRPL18, CDPF1, TEX10, POFUT4, HSF1, HIP1R, RPS14, OSBPL7, LSM6,
PLXND1, PRIM1, MRPS35, ARIH1, PHF12, PPFIA1, TSLIG3C, ATP6V0A1, ABCF3, RBM12, SCRT1, PAFAH1B1, CCAR2, SLC25A3, ABCC6, PPP2R5D, MED6, G6PC3, RRN3, SNRPD3, HMMR, MAGEF1, ECHS1, RPS8, TRAPPC8,
TUBGCP2, NAA40, KRT27, WDR97, CTR9, HNRNPA0, ZFP91, PLAC8L1, DNAJA3, ERP29, SDHAF2, CDC40, LSM12, LRRC72, ASH1L, CNOT1, PCMTD2, NUP214, WRAP53, TBP, DNAJB11, CCDC6, CENPH, ISCA1, PPIH,
CENPK, SAMD10, PPIL4, TFB1M, DERL1, PLRG1, EEFSEC, PLA2G12A, MEX3A, RNF139, ERBIN, POLR3E, DNAJA2, ADO, LINC03040, UTP11, FBXO17, DDX42, SSH3, ZNF777, SHOX2, ADPGK, VTA1, CDK5RAP3, ADNP,
COASY, CBX2, TRIT1, FAM43A, EFTUD2, SLC35B2, TP53INP2, RPL35A, H2BC3, DYNLRB1, U2AF1, WDR26, CCDC144A, CDC20, RAB5C, KAT6A, RXFP4, GPRC5A, DNLZ, RBM27, DGKZ, XRCC3, ANAPC5, MED29, NUP58,
PA2G4, SLC2A1, PLEKHD1, TRPC4AP, MED21, SEC13, METTL1, TDG, PAK1IP1, MAFF, BCL2L11, RHOQ, LRIG3, PISD, HOXB9, KIF20A, MIF4GD, UBL5, NIPBL, MAD1L1, CCNI2, TCOF1, INHBE, PELI3, JTB,
SLC25A45, DBF4B, GCSH, RPN2, PRRC2A, RGP1, MLNR, PROCA1, POT1, ZFR, RFC5, SACK1A, NDUFB8, CWF19L1, TAF1A, PIGW, KLHL6, SPATA31J1, PKIG, AHCY, ILF3, C1orf54, KIF23, LIMS1, SREK1,
FDFT1, KCTD2, CPSF2, DCTN3, DNASE2, NOTCH2NLA, BHMT, HAUS6, PYGM, MPP3, KLF7, CSNK2A2, CWC25, TPBGL, DDX49, TOMM70, EIF4A2, HDAC5, YLPM1, MIS18A, GPR142, ZNF34, MED4, XPOT, RASGRF2,
RPL7A, ALG14, MBTPS1, NDC80, FBXO5, MRPS28, FSCN2, FAAP100, UQCRC1, STMN3, PPP2R1A, ABCD1, OTP, CCDC71, SLC39A9, URM1, FSCN1, GLS2, SPCS2, CDC42, MRPS30, EDEM2, ZBTB12, LAMTOR4, OGA,
GFM1, C1orf116, COG8, GALK1, IGF2BP1, WASHC5, HSPA13, PNN, MED13L, CDR2L, SRP9, C6orf15, SRP68, RPL5, ILRUN, RRP9, PELO, SPC24, RFT1, UBOX5, RP11-93B14.6, TM4SF1, RPS16, TRIM28, GEMIN5,
ABHD11, TCAF1, SLC12A2, C1QL1, SPINT2, MRPL4, H1-0, BBS1, MRPS10, PPIL2, LSM1, GRK6, RBSN, SMPD3, OTOP1, ZNF407, CDC45, TACC1, TTC7A, TYRO3, CYB561D1, NTAQ1, LYPD2, MRPL48, NACAD,
CDK5, UFC1, HROB, CYB561, LRRC46, CSTF1, YIF1A, DSN1, RBM48, YTHDC1, FIP1L1, ANKRD34A, PRKAG3, NDUFB9, PPIB, FDPS, CTSZ, UQCRB, ISCA2, NUDT16L1, NUDCD2, GPAA1, SUSD3, GTF2A1, NPAT,
CDC25B, HSPA6, ELMO2, ARID4A, CATSPERQ, ZPR1, GPATCH1, PKM, SEC62, TSTD1, FBXO11, TCEA2, IDH3A, XAB2, RPS4X, RNF114, XRCC6, PRORP, NABP2, NOC3L, RNF10, MYBBP1A, CCDC59, MORC2, SMC6,
HIGD2B, CDK13, MARS1, RHOB, FNDC3B, ANP32B, POLR1A, CERT1, ARCN1, APEH, ACAD9, RWDD1, OXLD1, COPG1, HEMK2, MAPT, RNASEK, COL9A1, CYBA, MARCHF9, ARHGEF5, TAGLN2, STIL, COQ10A, KRTCAP2,
RFK, RANBP2, ST3GAL1, HAUS1, VDAC2, HOXB1, GATA5, MICALL2, PEX13, NDUFS5, FXYD5, DMXL1, PNRC2, SMARCD1, BRCA2, NOLC1, PABPC1L, FAM89B, KIFC2, KRT28, WDR48, TUSC2, UBE2V1, DDX21, PI16,
DNTTIP1, ARF4, ZNF517, RAB1B, ARPC2, ADAMTSL4-AS1, CEP131, C8orf17, MLST8, EP400P1, SNRPF, RAD54L, NELFB, YIPF3, ANKMY1, LAMTOR2, DAO, GPR137C, MEPCE, SSBP4, SRSF11, SACM1L, CAPZB, QRICH1, CNBD1,
FICD, ANKS3, TRAF2, TOMM20L, NUBP1, PPP2R3C, SRRM1, INTS4, BTAF1, CRHR1, ELP3, MYBPC3, COL1A1, VWCE, RPS29, SUPT5H, DOHH, MXRA7, ACD, TRIM43, ATP6V1F, TAF6L, BORA, BIRC6, COPS4,
ZC3H18, SOX18, MYL7, MEF2B, TAF5L, KIAA0319, HAUS5, PPM1H, AHSG, MSH5, SRSF4, CAMK2N2, HARS1, CLPX, ATP5PF, HS6ST1, GPS2, PDPR, NSD3, TSLIG1, SNAPC2, UTS2, MLX, TBCCD1, MBNL1,
MCRS1, CEP63, NOTUM, GAPDH, BRI3BP, HEXB, BTBD18, E2F7, DPY19L2, FNTB, CCPG1, ZNHIT6, MRPL16, TREML2, CEP43, UNK, UQCRH, NRDE2, FAM89A, THOC6, CAMLG, DCAF15, MAST3, RASGRP2, MPHOSPH10,
MAP4K2, PERM1, MRPL35, CHMP7, ACLY, EPS8L1, ARHGAP23, ZNF335, NDUFA5, RPL37, IL2RB, TCFL5, NFIB, VRTN, EHD1, WDR44, NELFE, ERCC6L, MTO1, FGF18, EARS2, SPG21, KLHL29, BRK1, PTGES2,
DPY30, AARS1, SLC26A10P, DNAAF2, SLC7A6OS, NUMA1, NF2, SHKBP1, LSM3, H3C10, RPAP2, MCM6, LYRM4, RPRD2, CHMP2B, GPR179, MTIF2, ADRM1, SUDS3, PITRM1, PTGDR, BPNT1, WFDC8, CALML6, HPN,
NCBP3, CLDN11, TMEM108, AGMAT, PCDHA13, CBX6, CALM2, RGS17, DONSON, MAG, MGRN1, RRP12, SLC50A1, KIAA0087, RAC1, SLC32A1, KCNT1, MTBP, PRDX5, FAM221A, SDAD1, GOLGA3, DDR1, OTOP2, SMARCAL1,
PSMD8, SIRT2, OTUD5, MAPK1IP1L, NUP93, EAPP, TERF2, DRG1, CCDC181, TMEM65, TDP1, OAS2, SELENOH, SLC16A5, B3GNT2, YPEL4, WNK4, CDKN1A, PRF1, DPH3, TEX22, ABT1, CHMP6, USF2, KRAS,
EIF5AL1, PRRX2, FLYWCH1, RMDN3, MINDY1, SGK2, CSE1L, COP1, OGDH, LETM2, SLC41A2, SCFD1, ZBTB45, KCTD12, CFAP95, MRPS18C, GTPBP10, HIKESHI, C8orf76, HDGFL3, MRPS22, RAB43, RHOT2, NOPCHAP1, PCNX3,
ARL14EP, TRA2B, STAT6, CYP21A2, ATG9A, PALS2, NCAPG, DDX18, TAF10, CCDC43, LRP5, PIP4K2C, TCERG1, KIF2A, CACNA1G, RNASEH1, CELF3, GJB2, SYNGAP1, USP15, CHP1, C10orf55, SLC12A7, ALG13, MAU2,
DTYMK, SKI, AGO2, SNAPC4, TMEM79, TGOLN2, VWA7, TMEM69, MMS22L, DBNL, MRPL28, REX1BD, CHD1, PCGF6, MANBAL, SLK, PFDN6, NDUFS1, PURA, HM13, DLL3, COX6B1, NAB2, ATP6AP2, RBMX,
CDK2AP1, ARPC3, GLRX3, SNX32, GATB, MACROD1, RUBCN, THG1L, CDT1, GATA6, KDM1A, CIP2A, GGN, OPRL1, FETUB, PWWP2A, TAF1C, RPLP1, VASN, SLC6A7, CHMP1A, PRKAG2, YAE1, TMEM216, ACR,
PSMG4, YJU2, GET3, TSACC, GDAP2, MYRF, ZNF276, PDCD2, SLC33A1, MAD2L1, BRIX1, SYT12, XPO4, PARN, TAPBPL, PRP4K, SEC16A, MRPS2, E2F6, TLNRD1, MSRB1, MON2, ODR4, MDH2, IMPDH2,
SNF8, FAM110C, DYNLL1, TRIM37, RAB37, ARFGEF2, SLC51A, TMEM39B, MC4R, VMA22, VPS36, DXO, PDS5A, MRAS, COL28A1, AIMP2, URB2, RIPOR2, TXN, FAM32A, DEPDC1B, LRRC10, HBZ, ZNF581, ILK,
DHRS1, MROH1, MED7, STARD4, SKP1, CCDC12, GTPBP2, MED20, PHF23, AACS, MBTPS2, PTP4A3, INKA2, ATP5F1C, NPBWR2, SRSF2, PTTG1
